Silenced gene: EID2
Species: Homo sapiens
Database: CM4AI KOLF21J CRISPRi Gene Perturbation Atlas, Harmonizome

Up-regulated genes (247):
UNC93A, SLC25A48, PLET1, TBXA2R, RORC, CD19, CYP2U1, GBP6, KLHL35, SELENOM, ART1, SOWAHC, PCDHB13, COL4A3, AKAP10, THSD8, CRYL1, DES, ASDURF, TBC1D26, HTR1B, LRP1, CFAP141, FOXD1, FGD2,
P2RY6, FOXC2, SLC5A4, OR10G3, H2AP, VPS26A, PCDHGA1, RIIAD1, SLC6A4, MORC1, OS9, GYPB, TMEM191B, ACSBG2, ZNF222, ETDA, TAGAP, GYS2, PNLIPRP3, PRDM8, UMODL1, NAPSA, ZSCAN30, PTGS1, KANTR,
KRTAP10-7, CCDC85C, ATAD2, CLCN7, OR14A16, LILRA5, SYT5, GPAT2, LBP, BIRC3, MPIG6B, NPPB, CUL2, OR52N4, PCDHB10, MINDY4B, TEKT1, PPDPFL, TMPRSS15, BARX2, CDRT4, TRIM55, LOC124903372, FUT6, GALR3,
UPK2, PECAM1, AOC3, PLEKHS1, CTPS2, SST, IRF8, ADRA1A, IRF5, TDRD1, CIMAP1C, XYLT1, SOSTDC1, NPAP1, POSTN, CERKL, PTTG2, TRIM32, EPGN, LAMB3, FKBP1C, NR1I3, PACS2, TMEM45B, OCM2,
CD68, DMTN, ZC3H11B, CLTRN, TEX29, TBATA, HLF, GIPC3, CATSPER3, ORM1, TXLNB, ARPC5L, SLC5A10, C1orf105, LPAR2, DLK2, ZC2HC1B, LRRC3, ARMCX5-GPRASP2, ANO3, MTMR1, SPI1, TMEM106A, KRTAP5-11, CYP27C1,
ENTPD3, CHRD, MXI1, MZB1, RAB9A, C1QL2, CYP4Z1, SPATA9, TP53RK, HORMAD2, SPINK6, DMRT2, GPR22, CLRN2, TCAF2, MCHR1, CYP20A1, PCDHGB1, NOTO, RUMY3, SLC22A14, ACOT12, PLXNB3, PVRIG, GJB5,
CLEC4D, RNF112, PHF21A, WDR72, PEX3, RAP2B, CELA3B, GGN, AOAH, CYC1, S100A7, FMR1NB, F5, DLGAP3, TLX2, ZACN, DOK2, FOXP3, PDE6C, DCUN1D1, GOLGA8H, PNMA1, OR7A17, SLC26A8, C1orf146,
PPP1R3C, CLEC5A, ABCC12, EGR2, SFMBT2, BTNL9, PRND, RTN4RL1, SLC22A8, SIMC1, RNASE1, OSGEP, UROC1, UFM1, A1CF, TM4SF19, KRT86, CAPN6, CAPN14, MAGEA2, TIGIT, MRPL57, HNF1B, EHD4, IL21R,
DBX2, TAF9B, GMNC, LHX6, STEAP4, NPIPB15, TUSC3, HES3, ZSCAN21, IFFO1, RALGAPA1, H2AC1, ELSPBP1, KLHL33, DSCAML1, THTPA, MAGEA12, MARCOL, DEFB106B, CAPN8, ART5, KLK6, MYF6, TMEM132B, DDOST,
LY6L, SLC39A12, SMIM24, ZAR1L, OR10A2, FRG2C, ASCL2, TSPAN1, CLEC9A, LYZL6, AGTRAP, RRAD, IMPG2, GPR17, TEX15, SNAI2, ZXDA, RTKN2, PNLDC1, ICAM4, SPATA31A6, PLA2G2C
